Set: WDR37
Species: Homo sapiens
Database: Harmonizome dataset LINCS L1000 CMAP CRISPR Knockout Consensus Signatures
Description: WD repeat domain 37. This gene encodes a member of the WD repeat protein family. WD repeats are minimally conserved regions of approximately 40 amino acids typically bracketed by gly-his and trp-asp (GH-WD), which may facilitate formation of heterotrimeric or multiprotein complexes. Members of this family are involved in a variety of cellular processes, including cell cycle progression, signal transduction, apoptosis, and gene regulation. [provided by RefSeq, Jul 2008] (NCBI Entrez Gene Database, 22884)
Link: https://ncbi.nlm.nih.gov/gene/22884
Set type: gene perturbation
Association: gene-gene associations by differential expression of gene A following perturbation of gene B
Measurement: gene expression by L1000 assay

Increased expression (250):
MAP7, AMIGO2, PTK2, NVL, CXCL9, CEACAM6, HSPB8, XIC, GULP1, SLC3A1, TFPI2, NFATC3, ISG15, DNAJA3, TOX3, CRISP3, VNN1, CXCL11, CITED2, CXCL13, SAMD4A, ID1, RHOBTB3, TATDN2, DEGS1,
TUFT1, TIMP1, COL4A5, SOCS1, TBX3, FAM13A, NEAT1, OSR2, ADCY9, ADGRG6, PAWR, CD40, AMOTL2, ZDHHC11, NBPF10, PHACTR2, GBP2, IDO1, AGR2, SETD5, BEX3, RFTN1, CHAC1, STX3, SLC38A1,
AKAP9, IL32, IRS2, ADAMTS1, LPCAT1, HOPX, CILP, DYNLL1, NOTCH2NLA, SLC7A5, ABCG1, ZNF83, VAMP8, RTN2, NUPR1, PTPN13, HSPA4L, ANO10, SIDT2, RCAN2, DST, MITF, KRT18, RBPJ, STK26,
MTCL1, ENO3, TFF3, FRY, ESRP2, TNNC2, RGS13, GSE1, FYCO1, ARG2, CCL19, SLC27A2, ACTA1, CLGN, POLG2, GATA6, ADARB1, SRPK1, ZNF638, CLDN1, PFKM, PALLD, FBXO28, SLCO4A1, PDE10A,
DKFZP586I1420, GSTA1, SULT1C2, PHTF2, PLAAT3, INPP4B, SEMA3C, BIRC3, SIK1, BASP1, DOCK9, PIEZO1, CCNA2, KLHL41, MAOA, FILIP1L, CNIH4, PLS3, ASNS, CHKB, TJP2, SERPING1, MICAL2, MTO1, CEP350,
VPS13A, HAL, GEM, EIF1AX, GPNMB, DDAH1, ADIRF, SFRP4, SFTPB, TNNI2, PROCR, EXT1, SVIL, CSAD, PLEKHM1, MLLT3, CHP1, CGA, HOXC6, ABCC4, GPRASP1, FST, TRHDE, MIR22HG, SMC1A,
NELL1, SYNGR3, AGRN, SLC38A2, RBPMS, PDGFC, UBA1, PIGA, CAV1, LAMC1, HABP2, NUAK1, ACSM3, NFE2L3, DRAM1, NELL2, NKX2-1, PRAME, MACF1, ASB9, FBP1, PRP4K, P3H2, MYBL1, TPP2,
SPINK1, FLRT3, UBR2, WASL, MORC4, TCAF1, TTN, ATP2A2, ZFPM2, PRG4, GCH1, CUX1, TIMM22, MYL11, BPHL, LUC7L3, ORC1, ESF1, PPARG, GNA11, LIMA1, CD55, LAMB1, MAF, ATP10D,
MAP3K5, RPS6KA5, RHOD, HTATIP2, ZEB1, USP9X, STS, PLEKHA5, MYL1, TAP1, DUSP10, MBNL2, PCSK6, RAB3GAP2, ODC1, SLC6A8, MEST, PRKCZ, SUCO, HIC2, FNDC3A, SYNE2, EPCAM, SYNE1, PKD2,
PCK1, SLC38A4, DCLK1, CXCL10, CD46, TRIB3, LUM, WARS1, SYNJ2, ATXN7, ARHGAP29, DYNLT1, ZNF12, ANKRD28, SLCO3A1, EEF1A2, KDM6A, DDX3X, TOPORS, SPAG9, ZNF84, BCAP31, KCNJ15, SCAF4, CTBP2

Decreased expression (250):
PUF60, LTF, BHLHE41, FABP7, EIF1AY, EIF5A, GNAS, GLOD4, S100B, KDM5D, RPS4Y1, PI3, LCN2, A2M, LAPTM5, SIRT3, DDX11, NRN1, GPM6B, TADA2A, ZDHHC6, DOK5, LY86, HEY1, PMP2,
FOXG1, PITX3, PCDH9, ALOX5, YWHAE, SELL, GGH, FAM171A1, S100A8, DHRS3, GOLT1B, UGT2B28, FCGBP, APOC2, SELENOP, ASPH, CD200, PTPRN2, MME, CX3CR1, CD300A, OLFM4, RGS1, IKZF1, PLSCR1,
PTN, S100A9, TGFBI, OXTR, FABP5, S100A7, PLP1, KLK6, LGALS13, APOC1, NEBL, EMP1, RNASE6, FXYD5, GPX1, CD53, KRT5, SATB2, NPTX2, GMFG, DHDDS, CYBA, CDH2, MARCKSL1, IQGAP2,
MBD2, DHRS9, CFI, CXCL12, ANXA1, SPTBN1, BCL2A1, FPR1, ARID4A, CHI3L1, MDK, CSPG5, OPHN1, F3, LAIR1, CXCL8, STMN2, RARRES1, MOXD1, PDE4B, RGS10, CD93, RUBCNL, NTRK2, SLC35A5,
CRABP1, UCP2, EYA2, RELN, MARCKS, SASH3, LGALS3, CYC1, DDX3Y, NME4, COX7A1, IGLL1, GYPC, SPON1, HMMR, FAM107A, GABRP, C8orf33, HCLS1, CTSZ, MUC5AC, MT3, H1-0, DNTT, KRT14,
ICAM2, TMEM45A, STEAP1, ADD3, RBM3, SPRR3, PPP2R2B, CPQ, MNDA, LCP1, HBB, ATG3, CLDN8, TNFRSF1B, VSNL1, LCP2, CTNNB1, SLPI, TIMP4, ANOS1, RBBP4, PCP4, MIR9-1HG, GPR183, BBOX1,
LY6D, FCGRT, SF3A2, TXNL1, SRPX2, SDC2, CHST7, MT1E, ENG, KRT15, RAG1, CRABP2, MAL, NCAM1, ADORA3, ALDH3B2, SLC7A11, CD14, HNRNPH1, NIPSNAP2, SUMO3, CX3CL1, CSTA, AKAP12, TCEA1,
CCNB2, USP7, FGF1, TNFSF10, PTDSS1, MT1X, H1-10, SLC35E3, WWOX, CXCR4, IFITM2, NXT2, CHODL, SORBS1, DIRAS3, SNX11, PRDX3, SPINK5, MT1H, EEF1D, SMCO4, OLFML3, ELOVL2, ST6GAL1, TNFSF13,
BAALC, SLC39A4, CRK, SEC14L2, HSPA14, CD177, ZFP36L2, SCRG1, CCNB1, MIA, GPRC5B, YIPF5, LST1, AIF1, GLUL, ENOPH1, POLE2, GNG7, TMEM255A, CHPT1, IL1B, CD38, ATP1A2, CLDN5, SNCA,
AZIN1, MFNG, CLMN, PLEKHO2, SERPINB9, AQP9, IRF2, CYBB, PF4, STK10, SERPINA1, TMEM176A, ID4, PADI2, TREM2, MARCHF8, EPHB2, PRKCB, KRT6A, CEACAM7, NCAN, SELENOT, LSM1, CHCHD7, MRPS28
